Organism: Homo sapiens
Source: Harmonizome dataset Tahoe Therapeutics Tahoe 100M Perturbation Atlas
Set type: drug perturbation
Association: gene-drug perturbation associations by differential expression of gene following drug perturbation
Measurement: gene expression by RNA-seq

Increased expression (100):
- VEGFA (vascular endothelial growth factor A)
- NDRG1 (N-myc downstream regulated 1)
- MYH9 (myosin heavy chain 9)
- BHLHE40 (basic helix-loop-helix family member e40)
- PPP1R15A (protein phosphatase 1 regulatory subunit 15A)
- NPM1 (nucleophosmin 1)
- COL4A1 (collagen type IV alpha 1 chain)
- UBR5 (ubiquitin protein ligase E3 component n-recognin 5)
- EEF1A1 (eukaryotic translation elongation factor 1 alpha 1)
- AHNAK (AHNAK nucleoprotein)
- ERRFI1 (ERBB receptor feedback inhibitor 1)
- BZW1 (basic leucine zipper and W2 domains 1)
- ASPH (aspartate beta-hydroxylase)
- ITGA2 (integrin subunit alpha 2)
- P4HA2 (prolyl 4-hydroxylase subunit alpha 2)
- TM4SF1 (transmembrane 4 L six family member 1)
- APP (amyloid beta precursor protein)
- SPTBN1 (spectrin beta, non-erythrocytic 1)
- COL6A3 (collagen type VI alpha 3 chain)
- HSPA8 (heat shock protein family A (Hsp70) member 8)
- TMF1 (TATA element modulatory factor 1)
- COL5A1 (collagen type V alpha 1 chain)
- MKI67 (marker of proliferation Ki-67)
- BNIP3 (BCL2 interacting protein 3)
- DST (dystonin)
- CALR (calreticulin)
- RRBP1 (ribosome binding protein 1)
- CXCL3 (C-X-C motif chemokine ligand 3)
- BNIP3L (BCL2 interacting protein 3 like)
- NFE2L1 (NFE2 like bZIP transcription factor 1)
- H1-4 (H1.4 linker histone, cluster member)
- HADHA (hydroxyacyl-CoA dehydrogenase trifunctional multienzyme complex subunit alpha)
- GYS1 (glycogen synthase 1)
- IQGAP1 (IQ motif containing GTPase activating protein 1)
- ARRDC3 (arrestin domain containing 3)
- CALM2 (calmodulin 2)
- GOLGB1 (golgin B1)
- SFTPA2 (surfactant protein A2)
- CENPF (centromere protein F)
- H1-0 (H1.0 linker histone)
- RPS2 (ribosomal protein S2)
- RPL3 (ribosomal protein L3)
- ATF4 (activating transcription factor 4)
- AKAP12 (A-kinase anchoring protein 12)
- SLC5A3 (solute carrier family 5 member 3)
- SDC2 (syndecan 2)
- RYR2 (ryanodine receptor 2)
- SDC4 (syndecan 4)
- COL7A1 (collagen type VII alpha 1 chain)
- HSP90B1 (heat shock protein 90 beta family member 1)
- IGFBP3 (insulin like growth factor binding protein 3)
- GOLT1B (golgi transport 1B)
- CLU (clusterin)
- EHBP1L1 (EH domain binding protein 1 like 1)
- KDM3A (lysine demethylase 3A)
- SPTAN1 (spectrin alpha, non-erythrocytic 1)
- OS9 (OS9 endoplasmic reticulum lectin)
- RPL14 (ribosomal protein L14)
- HNRNPU (heterogeneous nuclear ribonucleoprotein U)
- SERINC1 (serine incorporator 1)
- TTC3 (tetratricopeptide repeat domain 3)
- PMM2 (phosphomannomutase 2)
- FAM219A (family with sequence similarity 219 member A)
- CAVIN1 (caveolae associated protein 1)
- MXI1 (MAX interactor 1, dimerization protein)
- YWHAQ (tyrosine 3-monooxygenase/tryptophan 5-monooxygenase activation protein theta)
- EIF3A (eukaryotic translation initiation factor 3 subunit A)
- CENPE (centromere protein E)
- DRAP1 (DR1 associated protein 1)
- TMED9 (transmembrane p24 trafficking protein 9)
- GPR173 (G protein-coupled receptor 173)
- COL3A1 (collagen type III alpha 1 chain)
- ANKRD36 (ankyrin repeat domain 36)
- OSBP (oxysterol binding protein)
- TNKS (tankyrase)
- SAFB (scaffold attachment factor B)
- LAMC2 (laminin subunit gamma 2)
- PLEKHA4 (pleckstrin homology domain containing A4)
- ETS1 (ETS proto-oncogene 1, transcription factor)
- MLF1 (myeloid leukemia factor 1)
- RBM15 (RNA binding motif protein 15)
- GOLGA2 (golgin A2)
- CNOT12 (CCR4-NOT transcription complex subunit 12)
- ENTPD4 (ectonucleoside triphosphate diphosphohydrolase 4)
- MCFD2 (multiple coagulation factor deficiency 2, ER cargo receptor complex subunit)
- SLC39A7 (solute carrier family 39 member 7)
- EIF4B (eukaryotic translation initiation factor 4B)
- KCNMA1 (potassium calcium-activated channel subfamily M alpha 1)
- MYL6 (myosin light chain 6)
- RPL13A (ribosomal protein L13a)
- RPS6 (ribosomal protein S6)
- TPX2 (TPX2 microtubule nucleation factor)
- EMP1 (epithelial membrane protein 1)
- TPM3 (tropomyosin 3)
- MACF1 (microtubule actin crosslinking factor 1)
- ZNF160 (zinc finger protein 160)
- INCENP (inner centromere protein)
- RPS7 (ribosomal protein S7)
- KAT6B (lysine acetyltransferase 6B)
- ODF2 (outer dense fiber of sperm tails 2)

Decreased expression (100):
- FN1 (fibronectin 1)
- SPARC (secreted protein acidic and cysteine rich)
- VIM (vimentin)
- CXCL8 (C-X-C motif chemokine ligand 8)
- GAPDH (glyceraldehyde-3-phosphate dehydrogenase)
- PABPC1 (poly(A) binding protein cytoplasmic 1)
- CD44 (CD44 molecule (IN blood group))
- FNDC3B (fibronectin type III domain containing 3B)
- FTH1 (ferritin heavy chain 1)
- CYB5R3 (cytochrome b5 reductase 3)
- MT2A (metallothionein 2A)
- SLC39A14 (solute carrier family 39 member 14)
- EDIL3 (EGF like and discoidin domains 3)
- CADM1 (cell adhesion molecule 1)
- ALCAM (activated leukocyte cell adhesion molecule)
- COL1A1 (collagen type I alpha 1 chain)
- ACTG1 (actin gamma 1)
- TPM4 (tropomyosin 4)
- RPL35A (ribosomal protein L35a)
- COL1A2 (collagen type I alpha 2 chain)
- TGFBI (transforming growth factor beta induced)
- ICAM1 (intercellular adhesion molecule 1)
- HSP90AA1 (heat shock protein 90 alpha family class A member 1)
- PDIA3 (protein disulfide isomerase family A member 3)
- ZFAND3 (zinc finger AN1-type containing 3)
- MAP1B (microtubule associated protein 1B)
- EXT1 (exostosin glycosyltransferase 1)
- POTEF (POTE ankyrin domain family member F)
- HSPA5 (heat shock protein family A (Hsp70) member 5)
- EEF2 (eukaryotic translation elongation factor 2)
- NAMPT (nicotinamide phosphoribosyltransferase)
- TRIO (trio Rho guanine nucleotide exchange factor)
- MARCKS (myristoylated alanine rich protein kinase C substrate)
- CSF1 (colony stimulating factor 1)
- RPLP0 (ribosomal protein lateral stalk subunit P0)
- RBMS3 (RNA binding motif single stranded interacting protein 3)
- PTK2 (protein tyrosine kinase 2)
- TRAM1 (translocation associated membrane protein 1)
- PHLDA1 (pleckstrin homology like domain family A member 1)
- TAPBP (TAP binding protein)
- ITGB1 (integrin subunit beta 1)
- HMGA1 (high mobility group AT-hook 1)
- CALM1 (calmodulin 1)
- DPYD (dihydropyrimidine dehydrogenase)
- RAB7A (RAB7A, member RAS oncogene family)
- VCAN (versican)
- HMGA2 (high mobility group AT-hook 2)
- P4HB (prolyl 4-hydroxylase subunit beta)
- IL6ST (interleukin 6 cytokine family signal transducer)
- NALF1 (NALCN channel auxiliary factor 1)
- IL6 (interleukin 6)
- SOD2 (superoxide dismutase 2)
- AXL (AXL receptor tyrosine kinase)
- ZBTB20 (zinc finger and BTB domain containing 20)
- FLNA (filamin A)
- PARP8 (poly(ADP-ribose) polymerase family member 8)
- NRP1 (neuropilin 1)
- SEMA5A (semaphorin 5A)
- CAV1 (caveolin 1)
- RPL23 (ribosomal protein L23)
- CDH13 (cadherin 13)
- WASF2 (WASP family member 2)
- LMAN1 (lectin, mannose binding 1)
- YWHAZ (tyrosine 3-monooxygenase/tryptophan 5-monooxygenase activation protein zeta)
- EGFR (epidermal growth factor receptor)
- FTL (ferritin light chain)
- SLC4A7 (solute carrier family 4 member 7)
- VDAC1 (voltage dependent anion channel 1)
- NKAIN3 (sodium/potassium transporting ATPase interacting 3)
- SEPTIN7 (septin 7)
- COPB2 (coat protein complex I subunit beta 2)
- ZFPM2 (zinc finger protein, FOG family member 2)
- SMAD3 (SMAD family member 3)
- ATP13A3 (ATPase 13A3)
- UBA6 (ubiquitin like modifier activating enzyme 6)
- DSTN (destrin, actin depolymerizing factor)
- HSPD1 (heat shock protein family D (Hsp60) member 1)
- NR3C1 (nuclear receptor subfamily 3 group C member 1)
- PTPN12 (protein tyrosine phosphatase non-receptor type 12)
- ENO1 (enolase 1)
- DLG1 (discs large MAGUK scaffold protein 1)
- LOX (lysyl oxidase)
- SPAG9 (sperm associated antigen 9)
- IER3 (immediate early response 3)
- PERP (p53 apoptosis effector related to PMP22)
- ADAM12 (ADAM metallopeptidase domain 12)
- KPNB1 (karyopherin subunit beta 1)
- F3 (coagulation factor III, tissue factor)
- HLA-B (major histocompatibility complex, class I, B)
- CDH2 (cadherin 2)
- GNB1 (G protein subunit beta 1)
- CCND1 (cyclin D1)
- VPS13B (vacuolar protein sorting 13 homolog B)
- PFN1 (profilin 1)
- SLC25A37 (solute carrier family 25 member 37)
- HYCC1 (hyccin PI4KA lipid kinase complex subunit 1)
- TRPS1 (transcriptional repressor GATA binding 1)
- TMSB10 (thymosin beta 10)
- FOSL1 (FOS like 1, AP-1 transcription factor subunit)
- TBC1D23 (TBC1 domain family member 23)

Set: Bicalutamide_HS-578T
Bicalutamide perturbation in HS-578T cell line (Tahoe Therapeutics)
